Organism: Homo sapiens
Source: BioGRID ORCS
Library: TKO (Toronto Knockout) v1 (CRISPRn, knockout, Cas9)
Format: Pool, negative selection
Genes scored: 16935
Analysis: Delta Z scores
Hit criterion: Score.1 (Z-score) >= 2.0
Study: MacLeod G (2019), PMID 30995489

Hits (173):
- FANCC: Z-score 4.47
- RAD9A: Z-score 3.67
- FAAP24: Z-score 3.56
- ORC1: Z-score 3.46
- GFRA1: Z-score 3.38
- SAC3D1: Z-score 3.35
- ARMC3 (armadillo repeat containing 3): Z-score 3.33
- DHDH: Z-score 3.31
- TXK: Z-score 3.31
- DGAT1: Z-score 3.29
- LIG1: Z-score 3.23
- FANCA: Z-score 3.19
- STAG1: Z-score 3.16
- SAMD4B: Z-score 3.12
- GNS: Z-score 3.1
- UBE3C: Z-score 3.06
- UBE2J1: Z-score 2.96
- AUNIP: Z-score 2.95
- ATAD5: Z-score 2.94
- FAAP100: Z-score 2.92
- CILP2: Z-score 2.92
- RTN4RL1: Z-score 2.88
- NNMT: Z-score 2.88
- ZNF410: Z-score 2.85
- PDS5B: Z-score 2.79
- NUP107: Z-score 2.77
- TRPC6: Z-score 2.77
- GABRA1: Z-score 2.77
- HMGXB4: Z-score 2.75
- ARV1: Z-score 2.69
- KRT27: Z-score 2.69
- CCDC57: Z-score 2.68
- HECW2: Z-score 2.66
- VPS37C: Z-score 2.63
- CWC22: Z-score 2.63
- REXO1: Z-score 2.63
- KLK13: Z-score 2.62
- SNX22: Z-score 2.61
- ZNF669 (zinc finger protein 669): Z-score 2.6
- FERD3L: Z-score 2.6
- CENPX: Z-score 2.6
- ORC6: Z-score 2.59
- FOXF1 (forkhead box F1): Z-score 2.58
- ECEL1: Z-score 2.56
- KIAA1549: Z-score 2.56
- CD53: Z-score 2.55
- ADAD1: Z-score 2.54
- CSTF1: Z-score 2.54
- JOSD2: Z-score 2.52
- LTA4H: Z-score 2.52
- CNTNAP1: Z-score 2.5
- MYH10: Z-score 2.5
- DAXX: Z-score 2.48
- NUP214: Z-score 2.46
- SNTB2 (syntrophin beta 2): Z-score 2.46
- COL5A2: Z-score 2.46
- PHF8: Z-score 2.44
- CNGA3: Z-score 2.43
- ENPP1: Z-score 2.4
- ZYG11B: Z-score 2.4
- MCM8: Z-score 2.4
- PREP: Z-score 2.4
- NFATC3: Z-score 2.4
- C19orf67: Z-score 2.39
- CNMD: Z-score 2.39
- BACC1: Z-score 2.38
- TTF2: Z-score 2.37
- KIF2C: Z-score 2.36
- SCTR: Z-score 2.35
- PPARGC1A: Z-score 2.35
- TEKTL1: Z-score 2.35
- PVR: Z-score 2.35
- YIPF3: Z-score 2.35
- VEZT: Z-score 2.35
- FAM135A: Z-score 2.35
- ERCC6: Z-score 2.33
- CDC6: Z-score 2.33
- IDI2: Z-score 2.33
- ZNF837: Z-score 2.33
- ZNF512B: Z-score 2.32
- ZNF697: Z-score 2.31
- FANCG: Z-score 2.31
- SNIP1: Z-score 2.29
- ISYNA1: Z-score 2.29
- SPTBN5: Z-score 2.29
- NCAPH: Z-score 2.29
- PDP1 (pyruvate dehydrogenase phosphatase catalytic subunit 1): Z-score 2.28
- SLC38A1: Z-score 2.27
- RHPN1: Z-score 2.27
- LGALS1: Z-score 2.27
- ADCY1: Z-score 2.25
- ASXL3: Z-score 2.25
- SOAT2: Z-score 2.25
- LRRC52: Z-score 2.25
- DMAC2L: Z-score 2.25
- TBX4: Z-score 2.23
- TMEM213: Z-score 2.23
- CBARP: Z-score 2.23
- ADGRG4: Z-score 2.23
- P4HA1: Z-score 2.23
- FAM180A: Z-score 2.23
- THEM5: Z-score 2.23
- SEPTIN9: Z-score 2.23
- MAPK7: Z-score 2.23
- POSTN: Z-score 2.21
- SNX31: Z-score 2.21
- FANCD2: Z-score 2.21
- CRTC1 (CREB regulated transcription coactivator 1): Z-score 2.2
- GPR156: Z-score 2.2
- GGNBP2: Z-score 2.19
- SUSD5 (sushi domain containing 5): Z-score 2.18
- MCM6: Z-score 2.17
- PNN: Z-score 2.17
- PDLIM4: Z-score 2.17
- UBE2Q1: Z-score 2.16
- MKX: Z-score 2.16
- MB21D2: Z-score 2.15
- RETN: Z-score 2.15
- CBLN2: Z-score 2.15
- WIPF3: Z-score 2.15
- PRSS8: Z-score 2.15
- MUC5B: Z-score 2.14
- OVGP1: Z-score 2.13
- TRIM21: Z-score 2.13
- KCNAB1: Z-score 2.13
- PLA2G1B: Z-score 2.13
- TMEM165 (transmembrane protein 165): Z-score 2.12
- REEP1: Z-score 2.12
- LRIT2: Z-score 2.12
- INO80E: Z-score 2.12
- LECT2: Z-score 2.12
- ACADVL: Z-score 2.12
- UBE3B: Z-score 2.11
- MYO1F: Z-score 2.1
- EXOC1: Z-score 2.1
- SMARCA5: Z-score 2.1
- IGSF10: Z-score 2.1
- HPD: Z-score 2.1
- DMBT1: Z-score 2.1
- CRK (CRK proto-oncogene, adaptor protein): Z-score 2.1
- FOXN1: Z-score 2.1
- BARD1: Z-score 2.09
- RUFY3: Z-score 2.08
- RFX2: Z-score 2.08
- ZNF154: Z-score 2.08
- PPIL2: Z-score 2.07
- MSI2: Z-score 2.07
- LINGO1: Z-score 2.07
- DLX2: Z-score 2.06
- PDCD7: Z-score 2.06
- SLC16A1: Z-score 2.06
- CALY: Z-score 2.06
- SLC25A4: Z-score 2.06
- TAF15: Z-score 2.06
- DPH1: Z-score 2.05
- VPS37D: Z-score 2.04
- TCIRG1 (T cell immune regulator 1, ATPase H+ transporting V0 subunit a3): Z-score 2.04
- CFAP263: Z-score 2.04
- ST3GAL3: Z-score 2.04
- CAD: Z-score 2.04
- HECTD3: Z-score 2.04
- PARP6: Z-score 2.03
- ZNF136: Z-score 2.02
- TSEN2: Z-score 2.02
- IRX1: Z-score 2.02
- TMEM248: Z-score 2.02
- HDAC11: Z-score 2.02
- UBE2K: Z-score 2.01
- FNBP4: Z-score 2
- ZDHHC16: Z-score 2
- DPEP3: Z-score 2
- PRKAG3: Z-score 2
- RNF186 (ring finger protein 186): Z-score 2

Screen: Increased drug sensitivity in G432NS-Cas9, Temozolomide 20 LD (%Lethal Dose)
Phenotypic readout: cell proliferation|the authors compared Bayes Factor scores from TKOv1 infected glioblastoma cells screened in the presence and absence of sub-lethal doses of TMZ to determine genes that sensitize cells to the drug
Cells: G432NS-Cas9 (Glioblastoma Cell Line)
Setup: Drug Exposure, 10 Doublings, Temozolomide 20 LD (%Lethal Dose)
Phenotype: response to chemicals
